# Genes Down-Regulated In Microglia Of AD Model Mice PMID26001565

Organism: Mus musculus
Source: Enrichr library HDSigDB Mouse 2021
Set type: gene signatures collected for Huntington's disease research
Resource: https://www.hdinhd.org/

Genes (708):
Hps3, Tmem59, Itpr3, Hes1, Frmd4b, Nfatc2, Tmem141, Actb, Adgre1, Gla, Lrrk1, Snx6, Lrrc8a, Thrsp, Rtn4rl1, Stab1, Klf6, P2ry12, Unc13b, Tmc7, Usp2, Tpst2, Ada, Mapk12, Fes,
Fem1a, P2rx7, F13a1, Limd2, Zdhhc14, Dnajc7, Plscr3, Ranbp10, Pelo, Tax1bp3, Kctd6, Uspl1, Tbc1d2b, Tgm1, Cdh23, Kif5c, C1qc, Vps37b, Selplg, Asb2, Khdrbs3, Gdf9, Mapk14, Chsy1, Ppp4r1,
Nrm, Tbc1d14, Tk2, B4galt4, Sipa1, Ncf4, Fer, Tagap, Gnb2, Adrb2, Rab6b, Dusp6, Efnb1, Mmp2, Azin1, Atp6v0a2, Nsl1, Rgs2, Selenop, Vps18, Arpp21, Stmn2, Vipr1, Sfxn5, Sox4,
Abcb4, Cmtm6, Il17ra, Acy1, S100a10, Cmtm7, Igfbp4, Serinc3, Cspg5, Itga9, Itpr2, Etv5, Arhgap30, Bach1, Acvr2b, Ctsf, Cib1, Trim8, Ube2i, Heatr5a, Trim26, Psd4, Dapp1, Klhl18, Snn,
Hsd17b4, Zmym3, Csk, Stard8, Akna, Elmo1, Hgsnat, Nisch, Cysltr1, Hnmt, Lst1, Zyx, Ccm2, Epn2, Idh3g, Phf24, Tmsb4x, Slc39a12, Dnm1, Abcc3, Qrsl1, Zfp36l2, Ptp4a2, Ccdc93, Glul,
Ndrg4, Cybc1, Camkv, Rassf2, Ap2m1, Bid, Map3k3, Trit1, Cplx1, Cd79b, Tceal3, Mgat4a, Tbc1d13, Tppp, Sesn1, Tceal5, Abl1, Fchsd2, Mvd, Tle3, Rubcn, Sh2b3, Extl3, Ndor1, Wnk1,
Rcsd1, Prpsap2, Pik3r1, Cryba4, Lyl1, Tigd4, Mlph, Pld4, Trafd1, Ube2q1, Golm1, Rnpepl1, Flcn, Lrp6, Plcd1, Kctd2, Kifc2, Lrp1, Tln1, Diras2, Hdac10, Abca9, Ttc9, Upk1b, Dst,
Top3b, Vrk2, Ctnnd2, Plekhg5, Iqsec2, Spint1, Ldb1, C1qb, Spacdr, Dock4, Cln8, Casp2, Kcnj12, Arhgap22, Hbegf, Ncoa4, Rbbp9, Dpp3, Pik3cg, Cx3cr1, Slc12a5, Dennd2a, Vav2, Arvcf, Cep68,
Lfng, Rab15, Map4k4, Cnot8, Lrig3, Rnase6, Tgif2, Cstf2t, Adam15, B4galt2, Jak1, Gclc, Tpm3, Cd163, Gp9, Nfic, Pank4, Prag1, Casc3, Map4k2, Unc5a, Hlf, Eno3, Dock3, Cenpo,
Nuak1, Txnip, Trim47, Reep5, Olfm1, Armc3, Tgm2, Cacna1f, Arhgdib, Rnase4, Traf5, Tmem86a, Pofut1, Eng, Ggta1, Slc35d3, Slc16a9, Jun, Itgav, Ngef, Il7r, Itga6, Unc93b1, Sh3bp1, Sult1a1,
Bcl9, Lrch4, Tmem100, Lgals6, Gbp2b, Tmem119, Espl1, Tef, Tlr4, Dync1i2, Arid3b, Stambpl1, Csad, Tmem37, Sema4b, Lemd2, Slc2a5, Dhx33, Nr2c2, Idh2, Ncoa3, Slc13a3, Rogdi, Crip2, Casp8,
Gspt1, Calm2, Plpbp, Bzw2, Gmeb1, Camk2d, Pex12, Trip6, Insig1, Oma1, Tubb2a, Slc25a45, Ntsr2, Trpm2, Tbc1d9, Taldo1, Chgb, Bmyc, Galnt10, Rab43, Tbc1d16, Nr1d1, Rgs19, Mtus1, Rnf145,
Lcp1, Rgs10, Gnai2, Slc46a1, Rcc2, Dok3, Galnt12, Tgs1, Usp4, Pdcd2l, Tubgcp5, Pten, Slc29a3, Cttnbp2nl, Ifi30, Znrf1, Plekho1, Hck, Acp2, Was, Kcnj4, Twf2, Cd33, Syn1, Scamp5,
Tgfbrap1, Tesl2, Plcg1, Bmp2k, Hmgb1, St6galnac4, Pdlim4, Hk1, Mmd2, Trim11, Ncaph, Ctdsp1, Hps4, Actn1, Ss18l2, Dab2ip, Fcsk, Mmp11, Dctn5, Gng3, Tprkb, Ascl2, Gna15, Abca7, Egln2,
F11r, Crybb1, Pdxk, Ubb, Itgam, Usp21, Dennd1c, Rgl1, Nrip1, Notch2, Tspan18, Rassf5, Rab35, Fgd2, Phf23, Gmpr2, Khk, Pkig, Lats2, Slc26a11, Capza2, Ssbp3, Rab3il1, Serpinf1, Pld1,
Zbtb6, Nckap1l, Olfml3, Klf10, Ap3b2, Duoxa1, Galnt4, Arhgap45, Snta1, Rab32, Arhgef10l, Rnf215, Nip7, Slc5a10, Atp13a2, Pak1, Ptgs1, Ptprj, Rpp38, Sec16b, Lgmn, Tbl1xr1, Sft2d2, Pisd, Hes5,
Klf2, Gpm6a, Nefl, Mrc1, Arrb1, Sparc, Dusp7, Myh9, Cdca7, Daglb, Nudt16l1, Cst3, Slc10a3, Klk8, Gatm, Scg2, Atp13a1, Csnk1d, Gng10, Liph, Prim2, Bex1, Ccl24, Gnpda1, Adgrg1,
Ikzf1, Gba2, Mmaa, Tmem184a, Rrp1b, Ebi3, Dyrk4, Smcr8, Mfap3, Bckdha, Eef1a2, Rgl2, Rhobtb2, Wasf2, Aldoc, Pbx2, Klhdc8b, Xrcc5, Slamf1, Lsm10, Svop, Cdkn1c, Kcnmb4, Phgdh, Ophn1,
Tirap, Ckb, Cklf, Slc15a4, Epn1, Gal3st4, Adcy1, Slc1a2, Etv1, Bin1, Aif1, C1rl, Lgi4, Atp1b1, Mib2, Qprt, Kif21b, Vav1, Epha2, Ccdc28b, Chst7, Col27a1, Syt13, Cd164, Nr2f6,
Camk2n1, Ppm1l, Eef2k, Alox5ap, Lrrc3, Sqor, Slamf8, Coro1a, Slc36a2, Kbtbd2, Nos1ap, Amph, Btbd1, Rgs14, P2rx1, Mapk10, Garnl3, Csnk2a1, St3gal5, Pdlim5, Sphk2, Crtc1, Maf, Grk2, Fcgrt,
Ccr5, Ppp1ca, E2f3, Sult4a1, Dlgap3, Prpf8, Gstt1, Capn3, Gtf2i, Slc7a8, Crim1, Mfng, Ptpn1, Rmnd5b, Acsbg1, Zbtb43, Ppfibp2, Prkab1, Cd82, Pip4k2a, Il16, Hfe, Gmip, Mapk8ip3, Arid3a,
Zfp90, Ptn, Kcnk12, Fem1c, Epb41l2, Vapa, Rnase12, Crkl, Ndfip1, Cnksr2, Cdh22, Tbc1d10a, Baalc, Sla, Iqsec3, Fmnl3, Klf7, Dtx4, Sall1, Arid1a, Gng2, Ccdc12, Gadd45g, Chst8, Slc24a3,
Fzd4, Plcd4, Myl2, Pitpnm1, Plcl2, Syn2, Rtn1, Rhob, Tmem18, Tuba1b, Slco4a1, Bcan, Txndc11, Impact, Eps8, Rapgef5, Khdrbs2, Thra, Il21r, Nup88, Ccnd1, Cyb5a, H6pd, Spic, Tjp1,
Ap1b1, Camta2, Bmf, Cd302, Cstf3, Gimap6, Tnfrsf1b, Lefty1, Herc2, Samhd1, Zmiz1, Myo18a, Tmem63a, Rgs1, Med12, Abi3, Tbkbp1, Lhx2, Arhgap27, Fez2, Dnajb5, Slc1a3, Pfkfb4, Alkbh4, Rps6ka1,
Mapk7, Scamp2, Nsg2, Ptpn5, Arhgap4, Grap, Nhlrc1, Ifngr1, Slc7a7, Mgat1, Slc43a2, Cd81, Dido1, Tspan14, Ivns1abp, Mknk2, Ap2a2, Gmfg, Csf1r, Bbs9, Nfam1, Scn2b, Tm6sf1, Lrba, Camkk1,
Ppp1r9b, Pde2a, Hexb, Osgin1, Atp8a2, Slc40a1, Socs3, Nrsn1, Ubtd1, Plod1, Dusp22, Zfp1, Sppl3, Wdfy2, Ltc4s, Tmem135, Dbp, Snph, Sirt7, Fgd3, Ctnnal1, Tmem44, Smo, Kng2, Olfml2b,
Elovl1, Adora3, Gcnt1, Plxna4, Marcks, Mrpl3, Etfb, Ly6g6e, Tmem38a, Afap1l1, Pik3r5, Angptl7, Mgat5, Pbp2, Stmn3, Cyren, Sf3b3, Kcnip3, Mrnip, Tgfbi, Rnf135, P2ry6, Psmc3, Tbc1d5, P2ry13,
Ets1, Mgll, Gimap1, Numb, Adamtsl2, Ccdc88b, Heatr1, Clic1, Rnf167, Mtss1, Gpd1, B4galt1, Pnrc2, Gdf15, Dexi, Kcnk6, Syt1, Nme4, Stk10, Slc12a7, Plxnb3, Ppp2r2c, Rplp1rt, Tyw2, Abtb1,
Cd36, Tmem50b, Prkca, Slc16a6, Ptger3, Irf4, Armc7, Cmtm8

Study: PMID:26001565
